Organism: Homo sapiens
Source: Harmonizome dataset Carcinogenome Chemical Perturbation Carcinogenicity Signatures
Set type: small molecule perturbation
Association: gene-small molecule perturbation associations by differential expression of gene following small molecule perturbation
Measurement: gene expression by L1000 assay

Increased expression (148):
UBQLN2, E2F2, BACE2, SNAP25, CSK, HERC6, NMU, PPARG, CARMIL1, LCN2, MEST, CYCS, CKMT1A, TLR4, TIAM1, IDE, NFATC4, DYRK3, SHB, NOL3, TGFBR2, SPINK5, VGLL4, OR5I1, KIAA0408,
FAM76A, TACR2, ADTRP, DYNLT3, CACNA2D1, WNT3, SPIN2A, IKBKE, INSM1, KRT35, KCNC4, KRT2, DIPK1A, PAX6, ARSL, GPATCH8, USH2A, FGF22, PHKA1, GPRIN2, B3GALT5, ZNF507, GRM6, TNFRSF11A, NOL10,
PKD2L2, ABCD2, MAB21L1, DHDDS, PDE7B, PLEKHG5, CATSPERB, PLA2G2E, HTR3B, TAS2R4, CRELD2, COQ8A, MYH15, PGLYRP4, EDN1, TMEM254, SSTR2, CCL27, ANO2, RPGRIP1, STMN2, LALBA, CA4, CARD14, LORICRIN,
PDE6B, HOXA4, PCDHA9, GPX5, SLC5A4, ARK2N, KHDRBS2, KRTAP2-3, ADAM20, NPVF, EN2, A4GNT, CEACAM7, CRYGA, CEBPZ, LAMB4, OR2B6, PDE6H, ARSF, GNAT2, CCDC28A, ANKRD34C, NHLH2, TRIM46, P2RY10,
PIK3C2G, BRS3, ANKEF1, JPH2, CHRNA10, AP3B2, SH2D3C, MSH4, OR12D2, CIDEA, PRDM9, NEUROG1, PLSCR3, OR10H3, MAP3K14, TCP10L, PPIP5K1, TMEM151B, LHCGR, RPS6KA6, IFNA7, MYH4, RTN1, ZNF343, MEIS2,
LAMA4, KLK5, TRHR, PAPOLB, ZNF219, AQP8, PLAGL1, CD207, ACAD10, ADAM7, DSG1, NEUROD2, GPR50, ARL4C, LOC100652777, MCHR1, PBOV1, HCN4, MS4A12, MAGIX, KLF8, OPRPN, KRT32

Decreased expression (20):
- DNM1L (dynamin 1L)
- IARS2 (isoleucyl-tRNA synthetase 2, mitochondrial)
- DNAJA3 (DnaJ heat shock protein family (Hsp40) member A3)
- DHRS7 (dehydrogenase/reductase 7)
- GFUS (GDP-L-fucose synthase)
- HEATR1 (HEAT repeat containing 1)
- GNA11 (G protein subunit alpha 11)
- YME1L1 (YME1 like 1 ATPase)
- RCL1 (RNA terminal phosphate cyclase like 1)
- ERC2 (ELKS/RAB6-interacting/CAST family member 2)
- CSTF3 (cleavage stimulation factor subunit 3)
- MSL1 (MSL complex subunit 1)
- ADSS2 (adenylosuccinate synthase 2)
- YTHDC1 (YTH N6-methyladenosine RNA binding protein C1)
- DDX42 (DEAD-box helicase 42)
- GGNBP2 (gametogenetin binding protein 2)
- PPP2R2A (protein phosphatase 2 regulatory subunit Balpha)
- DUSP14 (dual specificity phosphatase 14)
- MNT (MAX network transcriptional repressor)
- KRI1 (KRI1 homolog)

Gene set: CRCGN011_HEPG2_24H:H06
2-aminoanthraquinone 1.23 um perturbation at 24 h in HEPG2 (Carcinogenome)
